Set: 6hr dexamethasone
Species: Rattus norvegicus
Database: Enrichr library TG GATES 2020
Set type: genes differentially expressed in rat or human cells and tissues after a compound
Resource: https://toxico.nibiohn.go.jp/english/

Genes (2394):
Map3k6, Smarcc1, Usp38, Arnt, Ube2v2, Paqr7, Ncald, Gbp7, Atrnl1, Gale, Svbp, Hdhd2, Tdg, Rbp7, Slc10a2, Rasgrp2, Iars1, Trappc10, Uso1, Noc2l, Ly96, Cyp2s1, Selenos, Spsb1, Arrdc4,
Nolc1, Fer1l5, Cd300c2, Trpm7, Gmps, Hic1, Rbm25, Dhx30, Os9, Hddc3, Lpl, St6gal1, Dimt1, Bola3, Slc13a2, Arhgap25, Homer3, Apobec1, Cdc42ep2, Ghrhr, Lta4h, Tmem39a, Cd8a, Eef1e1, Rhbdd1,
Zfpm1, Zcchc24, Ankrd46, Api5, Frmd4b, Sh3bgrl3, Nt5e, Adcy4, Gadd45g, Ankh, Dap, Traf3ip2, Entpd4, Mybbp1a, Hyls1, Macir, Cidea, Fastkd5, Lyar, Mrnip, Cyth1, Pdhx, Slain2, Med4, Cebpd,
Ddx31, Adipor2, C15h14orf119, Otud4, Exo5, Brix1, Tent5a, Nat10, Sys1, Cog3, Rmdn2, Rtp3, Hck, Eif2s1, Nox4, Kcnk5, Tead1, Pdcd4, Sema4a, Mcts2, Prrc1, Cav2, Cd48, GM20498, Mest,
Map1b, Aimp2, Limk2, Sox17, Cables2, Arcn1, Srsf1, Rapgef1, Srp68, Plpp1, Vcpip1, Rab11fip5, Sec24b, Acbd4, Tspan33, Nxt2, Rac2, Preb, Psma6, Slc25a28, CBM2, Trmt2a, Psme4, Slc48a1, Ppara,
Actr6, Vnn1, Prune2, Tma16, Dnajc7, Arl5a, C2h1orf162, Chic1, Akr1b1, Tp53inp1, Ubr7, Fxyd5, Nbeal2, Zfp467, Crispld2, Tnk2, Rbm4b, Mturn, Mtf1, Dus4l, Slc22a23, Coq10b, Wdr26, Gpc4, Arvcf,
Tgm2, Ppm1k, Klrk1, Paox, Smarca5, Mal2, Akap8l, GM50478, Osbpl3, Pacsin2, C5h1orf210, BCL2A1A, Dab2, Atl3, Mesd, E2f4, Serinc5, Ica1, RT1-N3, Flot2, Edem2, Bckdhb, Ccdc86, Cdk7, Pdp2,
Ca8, Oaz2, Eif2b3, Alg2, Hacl2, Syne1, LOC290071, Ces1e, Sptbn2, Slfn2, Cdk12, Rnf25, Nudcd1, Carhsp1, Supt5-rs1, Cyba, Lpxn, Pxmp4, Appbp2, Phf19, Sgms1, Sdc2, Zbtb4, Gpr137b, Abtb3,
Lpar2, Esm1, Itprid2, Ptprm, Osbpl1a, Sgsm3, Pkn2, Sort1, Zdhhc9, Slc6a1, Trib1, Apaf1, Mybl1, Ppfibp1, Atad3a, Rint1, Sgsm2, Plcl2, Ttbk2, Nup155, Slc17a2, Smn1, Tle3, Fam180a, Fn3krp,
Fsd1l, Pdpk1, Fbxo34, H6pd, Rnf139, Sec22b, Lgals2, Eps8l2, Pip4k2a, Irak2, Sh3pxd2b, Sat2, Urad, Tacc1, Rcan1, Wwc1, Sltm, Tmem176b, Eif1b, Prkce, Prkra, Clcn5, Pak1, Coa5, Ttc7b,
Stx2, Cyp2d3, Dapp1, Mims2, Gpcpd1, Tspan12, Elk3, Polr3g, Tpr, Mgat2, Tnfaip3, Atxn1l, Ptp4a3, Rnd3, Gca, Xpo4, Cpt2, Tbc1d15, Helz2, Prmt3, Naa10, Dnajb6, Gstcd, Plpp5, Map7d1,
Lrp11, Cyria, Kmo, Diaph3, Cldn10, Mknk1, Tlr2, Enpp2, Parp14, Ppfia1, Cyp7b1, Hectd3, Prss23, Cers6, LOC100909491, Pdk4, Tmpo, Gipc3, Tulp3, Mob3a, Lsp1, TCPM1, Dusp5, Clec9a, LOC102555928,
Xk, Slc20a2, Safb2, Snx11, Cyp26a1, Ppp3r1, Ptpn21, Kif21a, Fam98a, Il13ra2, Hmces, Kras, Naaa, Ifih1, Mrpl38, Avpi1, Il6r, Pkdcc, Nr2c1, Ifit3, Abcf1, Zfp672, Zfp592, Alg12, Lpcat3,
Mis12, Cemip, Plpp4, Tyk2, Kcnj8, Armc1, Dipk1a, Lcp1, Akr7a3, Pdcd11, Btg2, Map3k4, Plpp6, Asah1, Vars2, Dnajc2, Creld2, Ciita, Mapk6, Retreg2, Tmem164, Ndrg2, Hars1, Mrpl50, Caprin2,
Mphosph10, Asl, Kctd2, Polr1f, Tmco6, Timm10b, Chd9, Uba5, LOC102554630, Hmcn2, Tsc22d2, Omd, Orm1, Sord, Pomk, Tox4, Pes1, Spata13, Tmem106c, Sdad1, Sctr, Gimap5, Srrm1, Rars1, Veph1, Thg1l,
Tspan13, Greb1l, MFSD14A, Grk6, Pgrmc2, Psen1, Sirt3, Tcf7, Arfip1, Eps8, Myo1b, Polr3d, Nans, Pdzph1, Onecut1, Hdhd3, Fut4, Nop9, Hs2st1, Shld2, Ddb2, Pals1, Ypel5, Heatr4, Rnasel,
Idh3g, Vps37b, Mmachc, Stx5, Gtf2f2, Pex14, Cyp4a8, Fbxo5, Pcp4l1, Dnajc11, Eola1, Smim14, Trub1, Fgfr2, Slc16a7, Meis2, L3hypdh, Crb3, Nfkbia, Lrp5, Ccdc28a, Ece1, Nfyb, Mtap, Rnf126,
Nrtn, Heatr3, Txlng, Map7, Cdkn1a, Ubac1, Hipk3, Ugt2b34l1, Orc5, Mtpap, Zc4h2, Tmem144, Cstf3, Snap29, Anxa3, Id4, Tdo2, Mospd2, Gga2, P2ry12, Traf6, Hao2, Emc9, Gnpat, Iftap,
LOC100912167, Ruvbl2, C4bpb, Nfe2l1, Selenoi, Tspan9, Serpina7, Flt1, Rab24, Ankrd33b, Lin7a, Ntng1, Dbp, Rnf170, Clip2, Pik3ap1, Ttc27, Klf11, Ccno, Tomm20, Tinagl1, Pgam5, Ccnd2, Cct6a, Sec23b,
Atf6, Mmd2, Slc4a4, P2ry6, Smc6, Cited2, Nop16, Ccr5, Tnfaip8l2, Prpf4b, Hsph1, Irf2, Cyp27a1, Plxnd1, Cyb561a3, Cklf, Tle2, Dlg3, Lysmd2, Ajuba, Fndc4, Smim3, Dipk1c, Ywhah, Adgrl4,
Frg1, Ezr, Slc38a3, Acy3, Srsf2, Slc39a8, Ddah1, Tnfaip6, Mrs2, Prmt7, Nme3, Eif5b, Xylb, GM28035, Arfip2, Por, Swsap1, Arid5b, Cd53, Slc45a3, Dhx32, Rgs3, Casp8, Rbm10, Tmem37, Fermt3,
Ube4a, Med24, Rif1, Rassf3, Ccl5, Rerg, Ccn2, Stk24, Ankrd40, Atp23, S100a4, Csk, Sidt2, Xpot, Slc41a3, Csgalnact1, Ptdss2, Arhgap1, Jam2, Ppm1l, LOC500013, Herc3, Zfp385a, Rfc1, Cyp3a23-3a1,
Timm8a1, Pcdha12, Fkbp14, Nop58, Zfp933l1, Klhl42, Tbc1d9, Vps37a, Trim47, Thrb, Abcg1, Rpl7l1, Stn1, Lima1, Baat, Gpr158, Mical2, Adrm1, Get4, Lamtor3, Uap1l1, Ncoa4, Plcxd2, Sf1, Rhob,
Dtx4, Serp1, Smap1, Farsb, Scn1b, Prelid3b, Eif3b, Npl, C8h11orf65, Ninj1, Rfx5, Ube2f, Slc35e3, Heg1, Slco1b2, Nmnat1, Pi4k2b, Sin3a, Etv3, Sash1, Tnfrsf12a, Phldb2, Lgalsl, Hsd17b12, Sesn1,
Rtn4rl1, TRIM34B, Emc6, Steap2, Tlr4, Amy1, Ppp1r15a, Spsb4, Add3, Ddx21, Dsc2, Scly, Napsa, Rcbtb1, Sqor, Tmem252, Rbm48, Ctps1, Foxk2, Pigu, Ambra1, Lysmd3, Tmem86a, Nif3l1, Ugp2,
Nol6, Pptc7, Trim5, Smg5, Zfp933, Me2, Arrdc3, Cflar, Fermt2, Clec12a, Rrp12, Klkb1, Spon2, Ifngr2, Sumf1, Melk, Arl15, Ddx3x-ps1, Unc93b1, Dedd, Igsf5, Ccl6, Eif1-ps3, Mpzl1, Pfkfb3,
Efna5, Tefm, Sult2a6, Ssx2ip, Anxa4, Fmo2, Sfxn5, Scara5, Cdc73, Fyttd1, Il2rb, Tsku, Nfatc1, Tmem64, Cnnm4, H2AW, Pcmtd2, Ext1, Synpo, Nsmf, Gart, Dpy19l3, Hgd, Mrto4, Dennd1b,
Dapk2, LOC102546784, Tbrg4, Sult1c3, Nqo2, Hccs, Kdelr2, Zfp608, Gbf1, Snrnp40, Mtmr12, Arl8b, Ppp2ca, Ubap2, Rpusd3, Timp3, Ndufa5, Tbl1xr1, RT1-Db1, Grk5, Steap3, Txndc11, St3gal1, Slc5a3, Sik3,
Hgsnat, Lmo7, Aco2, Snx18, RGD1559600, Lmna, Gopc, Lratd2, COX20B, Wls, S1pr2, Jade1, Hnrnpa1, Slc4a1ap, Bag3, Slc13a5, Edem1, Sirpa, Nek3, Adamts7, Adpgk, Klhl36, Sbk1, Bhlha15, Unc119,
Prlr, Ptprc, Ldb2, Fem1c, Trmt6, Tle1, Itm2c, Fabp7, PLAC9A, Actn1, Jup, Slc22a17, Pdlim5, Capn10, Prkaa1, Fbxo15, Taf2, Cdk19, Irx1, Fam241b, Mettl13, Gnb5, Gadd45b, Rcn1, Nudt16l1,
Tnfaip2, Rora, Sephs2, Bcl2l11, Odc1, Rnps1, Cebpz, Gigyf2, Elovl3, Zfp189, Pcbp4, Plekha5, Ctdsp2, Slx4ip, Negr1, Mgp, Hes6, Polr3b, Micu2, Swap70, Pigm, Ssh2, Khk, C1qa, Lamc2,
Zfyve21, Purg, Slc46a3, Slc39a6, Cetn2, Aimp1, Nat8, Pfkfb1, Ugt2b34, Washc4, Nt5c3b, Tppp, Retreg1, Prcp, Rab32, Chordc1, Clock, Dusp1, Itgb5, Ifi44, Arpc1b, Aqp9, Amigo2, Tollip, Fgf21,
Shprh, Fcer1g, Nfrkb, Kxd1, Slc4a7, Hacd3, Rnf157, Rabep1, Trabd, Slc16a10, Smlr1, Ttyh3, Tcerg1, Chek1, Klhdc8a, Grb2, Tfg, U2af1l4, Sowahc, Tfb2m, Cd276, Osbpl2, Trim26, Aldoa, Myof,
Rasal2, G3bp1, Cfhr4, IFI211, Cdkl5, Abcg8, Slc17a4, Cptp, Vgll4, Aass, Depdc7, Hectd2, Ppard, Itgal, Trmt1, Tfec, Cobl, Yars1, Alyref, Tasp1, Tagln2, Ruvbl1, Dag1, Slc30a10, Eif4g3,
Rab13, Parg, B3galnt1, Tmco4, Them7, Atp8a1, LOC102557498, Glcci1, Zmat1, LOC102551991, Gucy1b1, Myo7a, C2cd2l, Ccnd1, Bdh1, Lrrc59, Ptrh2, Proser1, Bmal1, Cdk14, Nedd4l, Ssr2, Scfd1, Ttc8, Tgfbi,
Plvap, Dck, Cblb, Pitpnb, Qtrt1, Cdc50b, Entpd5, P2ry14, Spring1, Zcchc14, Avpr1a, Ebpl, Bcl6b, Tcirg1, Lzts3, Smim30l1, Adm, Nol12, Dnase1l3, Desi2, Col4a1, Wdr70, Acvr1c, Them4, Nifk,
Tomm70, Rnf4, Senp3, Sh3yl1, Inpp1, Gzmm, Exoc3l2, Ddx60, Gcsam, Slc25a15, Rbpms, Rrp1, Flot1, Ticam1, Mdm2, Anapc2, Sun2, Cxcl1, Ccng2, Bcl2l1, Lix1l, Slc9a6, Meox2, Rassf7, Fpgs,
Tmcc3, Prkcb, Slc39a14, Sh3bgrl2, Cdk2ap2, Chmp4c, Plekhg3, Nfkb1, Pex11a, Tstd3, Eif4h, Ptms, Acsl1, Frmpd4, Arhgap24, Slc16a6, Fam32a, LOC100910558, L3mbtl3, S100a11, Fabp12, Serpinb9, Cct8, Tcea3, Wdr11,
St8sia3, Ptpro, Adam6, Slc23a2, Ccl24, Fam220a, Dennd2a, Calcrl, Tpm2, Nmrk1, Tlcd4, Mbnl1, Fbxl17l1, Slc12a7, Neurl3, Lsm8, Poteml2, Farp1, Ifi35, R3hdm2, Tgfbrap1, Irgm2, Atg4d, Dhrs7, Ppil3,
Tent4a, Cdv3, Snx24, Chn1, Rab3gap1, Gnat1, Smim24, Rtn3, Heca, Ssh3, Mettl16, Fam149a, Ago1, St3gal3, Ca3, Magi3, Abcc6, Caprin1, Ctsz, Minpp1, Hmgcs1, CGCT, Ctsf, Lyve1, Copg2,
Parp1, Ncbp1, Sec61a1, Efhd2, Impact, Pced1b, Sema6a, Cmtm3, Pls1, Mdn1, Lhfpl2, Cd86, Plin5, Hecw2, Casp2, Ddc, Rassf6, C1h11orf24, Abhd13, Psmg2, Zfyve26, Tmprss2, Slc35b4, Cipc, Tsc22d1,
Plekha4, Rad18, Krt23, Epb41, Map4k1, Shq1, Ubxn2a, Chd1, Igtp, Tst, Pdgfrb, Eif4g2, Ift25, Arhgap42, Tardbp, Lztfl1, Bysl, Tmem50b, Pcsk5, Alox5ap, Ncdn, Anp32e, Tgfbr2, Tbcel, Ctse,
Nr5a2, Acbd5, Cyb5b, Rig1, Galm, Ptpn2, Osgin1, Nr1i3, Snx8, Srsf4, Tpst1, Polg, Ftsj3, Afg2b, Ecpas, IRGM1, Zmynd8, Dbt, Krt18, Hsd17b2, Acer2, Cnksr3, Casp3, Aqp8, Cxcl10,
Cdc34, Jmjd6, Gramd2b, Adap2, Mrpl47, Ncoa5, Il10rb, Esrrg, Antxr2, Nek7, Crat, Srxn1, Ndst1, Tgoln2, Dpy19l4, Rnf144a, Pfkl, Elapor1, Extl1, Cybb, Dact2, Mbnl2, Hapstr1, Lasp1, Lsm10,
Fxyd6, Faxdc2, Dcaf13, Pigx, Polr1b, Ehd1, Dnmbp, Abcf3, LOC102554026, Elac2, Fbxw8, Nr1h3, Arsb, Nsun6, Cd163, Gar1, Mllt3, Rassf4, Iqgap1, Mgat4b, EIF3J1, Fahd1, Vopp1, Kank1, Dnajb4,
Sgpl1, Otc, Gbgt1, Klhl25, Arhgef19, Ubxn4, Gne, Amacr, St3gal5, Ube2n, Epb41l2, Gpt, Synrg, Tmem218, Icam1, Fzd4, Lsg1, Smagp, Etl4, Gas6, Cyp2j4, Mcrip2, Dhx36, Lgals1, Snrpa,
Ppp1r10, Imp3, Rhoh, Stac3, Arrb2, Leo1, Pstk, Grn, Snrpd1, Slc35b1, Nop56, Mast2, Ddx49, Ppargc1b, Bmf, Paxip1, Il6st, Sec16b, E2f5, Irf2bpl, Emp3, Znrf2, Pkib, Akr1c8, Shkbp1,
Tbl1x, Zfp420, NAIP3, Ltv1, Pabpc4, Lenep, Rtn4rl2, Arhgdib, Slco2a1, Lmo4, Nras, Tomm5, Rdh10, Igll2, Nrros, Akap11, Apon, Shoc2, Pde6d, Adgrl2, Slc2a1, Cdyl, Bnip3l, Etnk2, Sgf29,
Chac2, Xrcc1, Esf1, Slc30a7, Irf1, Tef, Ppan, Mdfic, Morc4, Nf2, Fmo4, Tesk2, Shb, Mfsd6, Pctp, Prmt2ip, Rasa1, Elovl6, Erlin1, Tmem26, Chd7, Plaa, Rdh5, Commd7, Emid1,
Pfdn4, Lrp2, Sf3a1, Grb14, Exoc8, Irgq, G0s2, Uxs1, Crybg2, Fundc2, Ppp2r2b, Rfc2, Ndufaf4, Stx18, Unc5cl, AMD2, Mrpl49, Tor3a, Mettl15, Zbtb1, Axl, Hjv, Tmem109, Gpatch4, Slc40a1,
Rnf8, Ssbp3, Tom1l2, Ciao2b, Pold3, Leprot, Ptger3, Sh3bgrl, Slc25a44, Atl2, Sec22a, Arhgef26, Scfd2, Amigo3, Herpud2, TMEM167, Cpne8, Apob, Akap1, Slc43a1, Arhgap6, Nol9, Trappc2, Whamm, Sgk1,
Prrc2a, Tcf7l1, Lbhd2, Nupr2, Nle1, Sec24d, Abcb1a, Degs1, Sox6, Ablim3, Dusp6, Mrps7, Fem1a, Pbx2, Zfr, Lgmn, Ghrl, Idnk, Raph1, Samd9l2, Slc13a4, Arsa, Bnip3, Gtf2f1, Ubash3b,
Zc3h15, Tax1bp1, Plk2, Rab40b, Rad23b, Eif1a, Abhd5, Agap1, Mtfr1, Tnfrsf11b, Golim4, Mlxipl, Tgif1, Dynlt3, Rbm17, Cacna1f, Ankrd28, Mkks, Rabgef1, Sult1a1, Bloc1s2, Fcmr, Slc9d1, Simc1, Spmip11,
Slc22a30, Bmyc, Ipp, Ptpn6, Nop2, Pus1, Zfp354a, Hpgds, Spry4, Kat2b, Nsdhl, Ackr4, Ubr4, LOC102547700, Pld1, Sash3, Cdc37l1, Qsox2, Nploc4, Inhbe, Pcgf5, Maob, Cacul1, Fbxo30, Ptpn3,
Eif2ak2, Cd1d1, Bnip2, Nus1, Atp11b, Nudt9, Fmo1, Ptprk, Map4k4, Tbl3, Dhfr, Atp11c, C1rl, Kng2, Tnfaip8l3, Hopx, Got1, Fabp3, Nars1, Paqr8, Sybu, Adra2b, Lap3, Mphosph6, Nudt2,
Agl, Eif4e2, Mecom, Rprm, Cth, Tnni3, Klhl18, Ipo7, Nr1d2, Slamf9, Slc22a1, Eepd1, Prxl2a, Cgn, Cmpk2, Fam167b, Wdr74, Msrb1, Snx2, Large1, Cidec, Arf4, Nat8f4, Nufip1, Acaca,
Gtpbp4, Peli2, Mark3, Nceh1, Adgrv1, Cd2bp2, Atp6v1b2, Synm, Hyal2, Hdgfl2, Gclm, Gmppb, Myadm, Pak1ip1, Adarb1, Cd37, Agpat5, Pde8a, Mthfr, B3gnt2, Ddx3x, Fnip2, Slc15a3, ST7-OT3, Tmem43,
Psmd12, Grem2, Xcl1, Nfix, Hnrnpm, Abtb1, Lamc1, LOC102550606, Ldlr, Cmya5, Fkbp11, Taf1d, Ralgps2, Ube2g2, Slc25a29, Nudt21, Slc12a3, Ca2, Tmem268, Fxyd1, Rnf128, Stab2, Bud23, Irf6, Rbm26,
Foxa2, Tgfb2, Wasl, Tmem231, Arfgap3, Pals2, Hgh1, Prf1, Fbxo28, Arfgap1, Dgkz, Timm17a, Alg1, Krcc1, LOC102546432, Foxn3, Rev3l, Nr3c1, Ifitm1, Man1c1, Gab1, Ipo4, Adgre5, Tbc1d31, Zfp277,
Lpar1, Rnf213, Asgr1, Slc7a2, Trit1, Sdr39u1, Alpl, Trim2, Sclt1, Tcf7l2, Adra1b, Pogk, Fam20c, Cks1b, Prss32, Rab20, Dtx3l, Myrf, Skil, Vezf1, Pnn, Ube2k, Rrp15, HAND2OS1, Prkar2a,
Ddx1, Zcchc17, Lgals8, Akap5, Mdh1, Glyatl2, Prkab1, Tmem51, Sebox, Utp14a, Slc17a1, Mcl1, Rtp4, Echdc1, Il2rg, Sft2d2, Aldh1a3, Gfra3, Dipk2a, Dhrs3, LOC102546572, Kat14, LOC102554695, Snrpf, Arhgap9,
Nr1h4, Prxl2c, Enpp1, Yars2, Cyp2e1, Sppl3, Smim1, Apoa5, Bhlhe22, Il7, Slc3a2, Aif1, Mbtd1, Apex1, Evi2b, Yipf3, Cxcl11, Rnf217, Slc38a7, Dnph1, Mapk12, Dapk1, Wfs1, Grb7, Tssc4,
LOC102556054, Cep152, Ints2, Arhgef28, Evi5, Itpr1, Slc25a33, Slc35d2, Cc2d2a, Fam43a, Nfe2l2, Pip5k1c, Proser2, Tsen2, Utp20, Gas2, Alg14, LOC102549203, Icam2, Ube2h, Kdsr, Cyfip2, Tsr1, Sh3bp2, Mak16,
Ethe1, Coq8a, Kti12, Ccl21, Lsm11, Nop14, Cpap, Abcg5, Olr59, Il1b, Ep300, Klf12, Txndc5, Itga7, Echdc2, Cd7, Cxxc5, Fam222a, Slc9a9, Mpg, B3galt6, Eva1a, F11r, Mageh1, Nhsl2,
Tom1, Nucleolin, Ano6, Psat1, Polr1a, Dnaaf9, Ell2, Angpt2, Ranbp2, Khdrbs3, Slc49a4, Alkbh1, Gemin5, Srpk2, Palld, Agtr1a, Adam17, Trib3, Prmt5, Dspp, Ppp1r12a, Cblc, Gucy1b2, Itsn2, Dnajc12,
Arhgap15, Gckr, Osbpl11, Spidr, RT1-Da, Nup98, Gstt2, Als2cl, Tmem176a, Ccl4, Casp6, Hsf1, Mt2, Ctdspl, Stat1, Gucy1a1, Deptor, Reep4, Mcpt1, Dhdds, Anp32a, Rngtt, Nr1d1, Rbms3, Pdxkl1,
Akap12, Igfals, Usp46, Cdc50a, C9h2orf69, Rnf125, Kif3a, Fmo3, Slc60a2a, Stambpl1, Nmd3, Impdh2, Mink1, Aldh5a1, Cnn2, Socs2, Arap1, Wdr46, Pxdn, Rcn2, Tspan18, Cand1, Abhd6, Mmp15, Abracl,
N4bp1, Tgfb1, Tada2b, Zswim6, Ddx39b, Ccng1, Lmo2, Slco1a4, Pa2g4, Qrsl1, Hps4, Lamtor5, Akr1b7, Rbx1, Itgb2, Hyou1, Drgx, Chic2, Fyb1, Med9, Yeats2, Glt8d1, Nudt12, Card10, Prom1,
Casp4, Tat, Jam3, Nrp1, Dram2, Sh2d4a, Krt87, RGD1564480, LOC100912041, Mrps31, Mrps2, Foxh1, Cep70, Bambi, Tifab, Fcna, Ugdh, Manf, Lilra5, Fam193b, Ctsa, F3, Atp8b1, Idh1, Necap1,
Lrrc8d, Arhgap18, Grhpr, Myorg, RT1-S3, Nudt4, Sfpq, Dynll2, Cryz, Thop1, Glyat, Cyp2a2, Ca14, Pth1r, Zfp143, Nr1i2, Panx1, Stxbp6, RT1-Ba, Vmp1, Atrx, Dusp7, Kpna6, Uvrag, Cyp2a1,
Thoc5, Parp16, Blvra, Nudt3, Marcks, Zbtb7b, Nfe2, Islr, Wdr3, Tbc1d8, Osbp, Mx1, Cd5l, Stbd1, Tmem98, Selenop, Lrtm2, Kank2, Slc25a23, Adgrg2, Ccdc97, Sqstm1, S1pr1, Lrrfip1, Pcgf6,
Cish, Dnajc21, LOC102554796, Adcyap1r1, Hpgd, Znrf1, Foxo1, Manba, Ssr3, Poglut2, Gtf3a, Cd63, Gde1, Ppp2r1b, Ppl, Plau, RT1-CE5, Cyp2f4, Ivns1abp, Zeb2, Bfar, Anxa2, Hdac11, Pde4dip, Fbxl5,
U2af1, Pvr, Rrp8, Hspa13, Btbd6, Pdzrn3, Rab3d, Psmd9, Hhex, Tyw1, Tnfsf13, Cpn1, Yrdc, Hlcs, Apol9a, Prkd3, Umps, Kdr, ALDR5, Obp3, Atg13, Ppcs, TMEM170, Asb5, Cotl1,
Pgap2, Tinf2, Atp1b1, Lats1, Crybg3, Slfn5, Evl, Naa15, Aspa, Nherf1, Bbs4, Nrg4, C5l1, Timm9, Msh3, Spast, Gata4, Txnrd3, Plekhm3, Rad17, Cirbp, Csrp1, Plpbp, Ets2, METTL7A1,
Pggt1b, Hat1, Mylk, Khnyn, Nedd9, Dcaf6, Ednrb, Fen1, Rraga, Grhl3, Ube2b, Lcmt1, Bag2, Mif4gd, Klc4, Col4a3, Mcee, Tmem161b, Dclre1b, Hip1r, Pik3c2g, Ube2d1, Nfkbiz, Polg2, Fkbp5,
Rasl10a, Lpin2, Ufl1, Mef2c, Lonp2, Trim8, Mafb, Foxred1, Micu3, LOC134484068, Rxrg, Sowahb, TRBV29, MOBQ4, Sdc1, Gls, Mb21d2, Atp6v1h, S1pr3, Stat3, Alad, Gpd1l, Sfxn1, Utp6, Pmepa1,
Pycard, Rangrf, Dmtn, Rfx7, Fsaf1, C1S1, Wbp1l, Gnl2, Rffl, Eif3m, Adprm, Fndc3b, Wdfy2, Fzr1, Rassf1, Cxcl16, Btaf1, Tbc1d2b, Bzw2, Ddx18, Tcf21, Mtpn, Gzf1, Ldaf1, Dnm1l,
Pmm1, Cfap20, Clint1, Hykk, Dcph1, Gna14, Sardh, Slc25a32, Tm6sf1, Limch1, Cd83, Bet1l, Itgav, Nectin3, Jagn1, Wdfy1, Skap2, Lama3, Trim59, Rin3, Dkc1, Pmm2, Gbp2, Abcd1, Ppfibp2,
Hrk, Rab31, Gpr146, Aplnr, Nampt, Tceal1, Shf, Tlnrd1, Palmd, Ptgr1, Ppdpf, Coro1a, Rnf141, Bbc3, Herpud1, Rhof, Cxcl12, Zfp217, Pklr, Nxpe2, Pde4b, Pnisr, Ccdc12, Rapgef5, Fbxw2,
Abhd1, Enpp3, Nfib, Ramac, Pld4, Esrra, Dapk3, Pcf11, Zfp36l1, Ubap1, Ttc7a, Shisa3, Cpsf2, Tdrd7, Abca8a, Gpsm3, Cyp8b1, Tjp2, Spats2l, Slc39a7, Oard1, Aebp2, Pxylp1, Pigc, Akr1c3,
Bop1, Anks4b, Taf9b, Nomo1, Bri3, Plxna2, Atg16l2, Ufd1, Fn3k, Etf1, Csnk1d, Ap1s2, Plxnc1, Ei24, Gnb1, Xylt2, Cxxc1, Sox18, Jun, Trmt61a, Gask1b, Apbb3, Klhl2, Tor1b, Cnrip1,
Igsf6, Tfrc, B2m, Heatr1, Adgrl1, Supv3l1, Ptpn18, Rdh14, Anxa1, Loxl1, Cyp4f6, Cgnl1, Smarca2, Mcf2l, Ccni, Afg3l2, Pla2g4a, Ccar1, Trappc13, Lactb2, Psmd14, Bmp4, Dnajb9, Hivep1, Slc38a9,
Ripk2, Bbox1, Wdr44, Atp7b, Arih2, Clec4a2, Eif4e3, Adk, Cyp26b1, Srp9, Enc1, Shisa5, Il1r1, Cd68, Naa20, LOC100910973, LOC102550246, Lrp6, Lrrc20, Bcl6, Sfmbt1, Dyrk2, Parp9, Nutf2, Zbtb20,
Ifit2, Uggt1, Lbp, Gucy2c, Adam15, Lynx1, Bcs1l, Axin2, Stard13, Alkbh2, Med13l, Nup205, Ppil4, Slc19a2, Pip4p1, Tkt, Tspan15, B4galt6, Rpap2, Rnf144b, Pkp4, Sox4, Nhlrc2, Ift54, Bmp2k,
Snx14, Il1a, Id3, Ldlrad4, Pde12, Insig2, Slc26a8, Ppp1r15b, Slc35b3, Foxf1, Dync1i2, Reps2, Tsc22d3, Pmp22, LOC102554398, Cnot4, Mysm1, Fam117b, Picalm, Lgals9, P2ry2, Onecut2, Ptpa, Spink1, Map2k6,
Snx5, Cnppd1, Usp28, Cpb1, Riok3, Cldn3, Rbm19, Birc2, Nectin1, Ptgs1, Sar1b, Gosr1, Tc2n, Baiap2, Zfp612, Poglut3, Abcb11, Ripk1, Lipa, Ddit4, Ap1g1, Mtss1, Ubtd1, Cd200r1l, Dpys,
Hnrnpdl, Prelid2, Anxa5, Snrpd3, Stard7, Timp1, Pno1, LOC120102855, Nudt18, Idh3a, Wdr12, Il33, Neurl1, Psmg1, Lsm12, Plcb1, Man1a1, Rab38, Usp10, Oxnad1, Naa25, Nrp2, Adh4, Nol11, Tlr8,
Dnajb14, DYNLT1A, Cmip, Uba3, Nectin2, Fcgr1a, Gsdmd, Gkap1, Chdh, Syne2, Nacc2, Zfp618, Dlgap1, Slc67a2, Ccdc134, Tapt1, Zfp655, Smarcd2, Numb, Lmbr1, Ttpal, Tmed9, Clec4f, Shank2, Dennd2d,
Slc29a1, Otud6b, Agxt2, Paxbp1, Slc2a9, Ces1d, Pla2g12a, Mab21l3, Slc38a2, Xiap, Stom, Utp15, Pnpla8, Slco2b1, Cdca5l1, Sf3b1, Arhgap23, Cdh11, H2ax, Lsm14a, C11h21orf91, Clec4a1, Paqr9, Tcp11l2, Armc9,
Utp23, Plin4, Fam216a, Procr, Hnf1a, Cgref1, Lrrc41, Folr2, Rrp1b, Nfx1, Rchy1, Pygb, Fat4, Mylip, Prkag2, Cyp4v3, Frat2, Ppm1g, Prr5, Jchain, Poc1b, Adamts1, Zbtb18, Pilra, Ttc23,
Dclre1a, Klrd1, Srp54a, Slc5a11, Slc16a13, Cd74, Hps3, Fam78a, Rgp1, Tpp1, Chn2, C13h1orf115, Adgrf5, Arid1a, Add1, Htatip2, Sdc4, Mpc1, Miga2, Wasf1, Coprs, Slc35e1, Slc16a12, Lrat, Eif4ebp3,
Lman1, Eva1b, Glyctk, Nkg7, Itga6, Sorl1, Efna1, Ptn, Tmem38b, Abcc9, G3bp2, P2ry1, Ppp1r27, Lrp3, Nek9, Manea, Nsun2, ZFP750, Cimap1b, Eeig1, Sec14l2, Tfdp2, Itgb3, Znrd2, Eef1akmt2,
Polr3e, Taf4, Usp8, Exosc5, Inpp5f, Pde2a, Ubiad1, Pspc1, Fitm2, Nfam1, Nadk2, Smtn, LOC100361067, Dst, Sult2a2, Flad1, St3gal6, Gpr155, Ly86, Nap1l1, Ppp1r9b, Scrn2, Surf4, Bkgd, Wdr43, Gstp1,
Rb1, C5h9orf152, Tekt5l1, Etfrf1, Dock10, Zbtb42, Slc34a2, Ppa2, Atp6v0e1, Coq10a, Foxo3, Klhl24, Ddx39a, Ripk4, Cyp4b1, Dgkd, Adamtsl2, Rwdd3, Flii, Slc30a5, Nab1, Cdk11b, Cers2, Trim36, Lyst,
Utp25, Eif3d, Acsbg1, Fyn, Nrep, Gnmt, Sec24c, Ndrg1, Ipo13, Pcsk6, Gucd1, Slc22a8, Sult1c2a, Oaf, Hspa1a, Cxcl9, Ociad2, Limd2, Wipf1, Lrpprc, Amot, B4galnt1, Gzma, Pcdh20, Bco1,
Tom1l3, Fbxo27, Xpnpep3, Fgr, Arih1, Mras, Urb1, Cald1, Dbndd2, Ier5, Lpin1, Slc8a1, Gtf2h1, Ogfod3, Cldn25, Slc31a2
